Organism: Homo sapiens
Source: Enrichr library LINCS L1000 Chem Pert
Set type: genes differentially expressed after treatment with a drug or compound
Resource: https://clue.io/

Up-regulated or higher (37):
DUSP4 EDN1 IGFBP7 CYTL1 SLC46A3 BEX3 TRAPPC6A CEMIP RBKS NNMT TIMP3 PRSS23 NR4A3 IGFBP4 TGFBR2 ITM2A PROS1 LXN NTS HS2ST1 CCN1 CDH2 DKK1 IGF1 NELL2
SLC2A10 CLEC2B HPGD CCN2 MXRA7 KRT23 CEACAM6 SERPINE2 RTN2 TPP1 TNFRSF21 ETHE1

Down-regulated or lower (39):
- ACAT2 (acetyl-CoA acetyltransferase 2)
- ADCY1 (adenylate cyclase 1)
- ANO1 (anoctamin 1)
- BNIP3 (BCL2 interacting protein 3)
- CA2 (carbonic anhydrase 2)
- CXCL10 (C-X-C motif chemokine ligand 10)
- CXCL9 (C-X-C motif chemokine ligand 9)
- DDIT4 (DNA damage inducible transcript 4)
- FAM13A (family with sequence similarity 13 member A)
- FGFR3 (fibroblast growth factor receptor 3)
- GAL (galanin and GMAP prepropeptide)
- GPER1 (G protein-coupled estrogen receptor 1)
- HK2 (hexokinase 2)
- HMGCS1 (3-hydroxy-3-methylglutaryl-CoA synthase 1)
- HMOX1 (heme oxygenase 1)
- IDO1 (indoleamine 2,3-dioxygenase 1)
- INSIG1 (insulin induced gene 1)
- JCHAIN (joining chain of multimeric IgA and IgM)
- KDM4B (lysine demethylase 4B)
- LRRC17 (leucine rich repeat containing 17)
- LTF (lactotransferrin)
- MAPKAPK3 (MAPK activated protein kinase 3)
- MLLT11 (MLLT11 transcription factor 7 cofactor)
- MMP12 (matrix metallopeptidase 12)
- NEBL (nebulette)
- NEFL (neurofilament light chain)
- P4HA2 (prolyl 4-hydroxylase subunit alpha 2)
- PFKFB3 (6-phosphofructo-2-kinase/fructose-2,6-biphosphatase 3)
- PLAT (plasminogen activator, tissue type)
- PPP1R3C (protein phosphatase 1 regulatory subunit 3C)
- RAD23B (RAD23 nucleotide excision repair protein B)
- RGS5 (regulator of G protein signaling 5)
- RIT1 (Ras like without CAAX 1)
- S100A2 (S100 calcium binding protein A2)
- SCD (stearoyl-CoA desaturase)
- TKT (transketolase)
- TLCD3A (TLC domain containing 3A)
- USP6NL (USP6 N-terminal like)
- WARS1 (tryptophanyl-tRNA synthetase 1)

Gene list: LJP006 PC3 24H-QL-X-138-0.37
